BRD-K61776140_-666_A375_6.0_h_10.0_um
Homo sapiens, Harmonizome dataset LINCS L1000 CMAP Signatures of Differentially Expressed Genes for Small Molecules

Set type: small molecule perturbation
Association: gene-small molecule associations by differential expression of gene following small molecule perturbation
Measurement: gene expression by L1000 assay

Increased expression (53):
CTSK, KRT15, NUPR1, CFD, ASNS, AARS1, MT1M, IFRD1, HSPA13, JAG1, PCK2, VTCN1, MT1F, CEBPG, STC2, MZB1, RPS6KA2, XBP1, CREB3L2, DNAJB9, JCHAIN, MT1G, GADD45A, DHRS2, DDIT3,
INSIG1, ISG20, HMOX1, PSAT1, DDIT4, ATF4, CTH, MYC, SCGB2A2, IGHM, MT1X, IGKC, 1060P11.3, PMAIP1, MT1E, SLC7A11, PEG3, HERPUD1, MT1H, ARHGEF2, SERPINA5, TXNIP, CEBPB, SEL1L, SLC1A4,
CHAC1, C6orf62, TNFRSF17

Decreased expression (7):
- ABCC4 (ATP binding cassette subfamily C member 4 (PEL blood group))
- ARL6IP5 (ARF like GTPase 6 interacting protein 5)
- BAD (BCL2 associated agonist of cell death)
- CA12 (carbonic anhydrase 12)
- HSPA1A (heat shock protein family A (Hsp70) member 1A)
- PON2 (paraoxonase 2)
- RAB13 (RAB13, member RAS oncogene family)
